Organism: Homo sapiens
Source: Harmonizome dataset Tahoe Therapeutics Tahoe 100M Perturbation Atlas
Set type: drug perturbation
Association: gene-drug perturbation associations by differential expression of gene following drug perturbation
Measurement: gene expression by RNA-seq

Increased expression (100):
FNDC3B GBE1 FMN1 HSPA5 HSP90AB1 AKAP12 IGF2BP2 LINGO2 PPFIBP1 CTNNA1 TXNRD1 IL1RAPL1 NPM1 FMNL2 DCBLD2 SPAG9 CD44 GOLGB1 ABTB2 DST JMJD1C HIVEP2 LAMP2 ASPH OXSR1
HELZ AKT3 GOLGA4 AKAP13 ABL2 ZCCHC7 KDM4C BIRC6 GLS2 PTPN12 PHLDA1 PABPC1 CHD1 PRELID2 PJA2 NAV2 ELL2 FER SERPINE2 MSN ERRFI1 MACF1 ZFAND3 CANX MARK3
PTPRG KMT2E RABGEF1 SEC24A ASCC3 FLNB USP9X PUM1 GPRC5A SQSTM1 ANKRD1 CLINT1 LRRFIP1 VGLL4 TMTC2 TBL1XR1 HSP90B1 MED13L CXCL8 ARPC2 GNAI3 POU2F1 RNF145 NCKAP1 YWHAZ
ARB2A KTN1 RB1CC1 MMAB FRMD5 NEDD4L ANXA2 PCBP2 MYO9B ERC2 LPP UBA6 KDM3A SETX IQGAP1 TJP1 NCOA3 YWHAG ASAP2 SLC2A3 NAMPT KHDRBS3 ATXN1 DLG1 PTPRM

Decreased expression (100):
FN1, NLGN1, VIM, SPARC, LSAMP, IMMP2L, RPS3, TMSB10, RPS6, PTMA, RPL35A, FTL, GAPDH, POTEF, IFI6, SERPINA3, RAD51B, ATP1B3, NUCKS1, CTSD, FRMD4A, TPI1, RPL37A, PMEL, ACTG1,
RPS17, VDAC1, POLR2F, S100A9, PRAME, RPS21, LITAF, MKI67, KCNQ5, RPL23, CADM1, MT2A, RPL36A, HLA-B, RPL38, RPS13, S100A10, RPS8, RPL9, RPS27A, SMC4, TNNC1, TPM4, TRIQK, RPL11,
RPS12, LRMDA, RPL19, DEK, RPL26, WWOX, RPL31, RPL37, ZKSCAN1, RPLP1, CCND1, ANP32B, ENO2, TOMM20, RPS29, EIF5B, HSPB1, SOX5, PGK1, ACLY, NUDT4, RPLP2, RPL12, ROBO2, EIF1,
LDHA, S100A6, DSTN, RPS19, CENPE, TIMP3, SLC25A5, ADGRG1, RPL36, COX4I1, SNU13, PLAT, RAN, UBB, IFITM3, TPT1, RRBP1, LGALS1, RPL35, RPS5, RPL34, TUBB4B, MFSD12, SFTPA2, TIMP2

Gene set: ULK-101_SK-MEL-2
ULK-101 perturbation in SK-MEL-2 cell line (Tahoe Therapeutics)
